Gene set: BRD-A18419789_Etoposide_HT29_24.0_h_10.0_um
Species: Homo sapiens
Database: Harmonizome dataset LINCS L1000 CMAP Signatures of Differentially Expressed Genes for Small Molecules
Set type: small molecule perturbation
Association: gene-small molecule associations by differential expression of gene following small molecule perturbation
Measurement: gene expression by L1000 assay

Increased expression (54):
1060P11.3 ALDH2 ATP1B1 C1S CAPG CDK2 CFB CXCL10 CXCL13 CYP1B1 FN1 GUSBP11 HERC5 HES1 HILPDA HLA-B HLA-C HLA-F HLA-G HOPX IFIT1 IGHD IGHM IGHMBP2 IGKC
IGKV1-5 IGKV4-1 IGL IGLJ3 IGLV2-23 ISG15 KRT17 KRT7 LGALS3BP MAP4K4 MYH10 MZB1 NFKBIE NIBAN1 NMI NR4A3 PCLAF PDE4B PEA15 PIP PSMB8 RSAD2 SERPINB3 SIK1 SOD2
TAP1 TGM2 TM4SF1 TNFSF10

Decreased expression (43):
- LCN2 (lipocalin 2)
- KIF20A (kinesin family member 20A)
- GATA3 (GATA binding protein 3)
- GATA6 (GATA binding protein 6)
- DDX17 (DEAD-box helicase 17)
- NCAM1 (neural cell adhesion molecule 1)
- S100P (S100 calcium binding protein P)
- LAMP5 (lysosome associated membrane protein 5)
- MPO (myeloperoxidase)
- PLK1 (polo like kinase 1)
- ADH1B (alcohol dehydrogenase 1B (class I), beta polypeptide)
- MAN1A1 (mannosidase alpha class 1A member 1)
- DKK1 (dickkopf Wnt signaling pathway inhibitor 1)
- PTGS2 (prostaglandin-endoperoxide synthase 2)
- NHP2 (NHP2 ribonucleoprotein)
- MS4A3 (membrane spanning 4-domains A3)
- RNASE2 (ribonuclease A family member 2)
- AOPEP (aminopeptidase O (putative))
- OLFM4 (olfactomedin 4)
- TRIM2 (tripartite motif containing 2)
- DEFA4 (defensin alpha 4)
- FAM171A1 (family with sequence similarity 171 member A1)
- AURKA (aurora kinase A)
- CXCL3 (C-X-C motif chemokine ligand 3)
- ATP10B (ATPase phospholipid transporting 10B (putative))
- PUF60 (poly(U) binding splicing factor 60)
- CRISP3 (cysteine rich secretory protein 3)
- SORL1 (sortilin related receptor 1)
- ELANE (elastase, neutrophil expressed)
- DACH1 (dachshund family transcription factor 1)
- FOLR1 (folate receptor alpha)
- CLC (Charcot-Leyden crystal galectin)
- S100A12 (S100 calcium binding protein A12)
- AOX1 (aldehyde oxidase 1)
- BMP4 (bone morphogenetic protein 4)
- LGR5 (leucine rich repeat containing G protein-coupled receptor 5)
- CFD (complement factor D)
- NOSIP (nitric oxide synthase interacting protein)
- EXOSC4 (exosome component 4)
- TIAM1 (TIAM Rac1 associated GEF 1)
- PF4 (platelet factor 4)
- GATA2 (GATA binding protein 2)
- SERPINB2 (serpin family B member 2)
